Trametinib_SW 900
Homo sapiens, Harmonizome dataset Tahoe Therapeutics Tahoe 100M Perturbation Atlas

Trametinib perturbation in SW 900 cell line (Tahoe Therapeutics)

Set type: drug perturbation
Association: gene-drug perturbation associations by differential expression of gene following drug perturbation
Measurement: gene expression by RNA-seq

Increased expression (100):
- CYP1B1 (cytochrome P450 family 1 subfamily B member 1)
- EXT1 (exostosin glycosyltransferase 1)
- ATP2B4 (ATPase plasma membrane Ca2+ transporting 4)
- CFB (complement factor B)
- GALNT2 (polypeptide N-acetylgalactosaminyltransferase 2)
- PLEKHA5 (pleckstrin homology domain containing A5)
- TNS3 (tensin 3)
- ENAH (ENAH actin regulator)
- OSMR (oncostatin M receptor)
- TXNRD1 (thioredoxin reductase 1)
- RUNX2 (RUNX family transcription factor 2)
- GBE1 (1,4-alpha-glucan branching enzyme 1)
- ABCA1 (ATP binding cassette subfamily A member 1)
- FTL (ferritin light chain)
- PALLD (palladin, cytoskeletal associated protein)
- ZFP36L1 (ZFP36 like 1 zinc finger CCCH-type)
- SFTPA2 (surfactant protein A2)
- AOPEP (aminopeptidase O (putative))
- B2M (beta-2-microglobulin)
- THBS1 (thrombospondin 1)
- GPC6 (glypican 6)
- TGFB2 (transforming growth factor beta 2)
- SOX4 (SRY-box transcription factor 4)
- NTN4 (netrin 4)
- ANKRD28 (ankyrin repeat domain 28)
- SLC7A2 (solute carrier family 7 member 2)
- RNF213 (ring finger protein 213)
- CD109 (CD109 molecule)
- ARID5B (AT-rich interaction domain 5B)
- IFI16 (interferon gamma inducible protein 16)
- PELI1 (pellino E3 ubiquitin protein ligase 1)
- PLIN2 (perilipin 2)
- SAMD4A (sterile alpha motif domain containing 4A)
- ADD3 (adducin 3)
- STC2 (stanniocalcin 2)
- DST (dystonin)
- PTGR1 (prostaglandin reductase 1)
- MGST1 (microsomal glutathione S-transferase 1)
- FMN1 (formin 1)
- SOD2 (superoxide dismutase 2)
- HERC4 (HECT and RLD domain containing E3 ubiquitin protein ligase 4)
- TRIO (trio Rho guanine nucleotide exchange factor)
- MYOF (myoferlin)
- IFI27 (interferon alpha inducible protein 27)
- BICC1 (BicC family RNA binding protein 1)
- HNRNPH1 (heterogeneous nuclear ribonucleoprotein H1)
- PRKCSH (PRKCSH beta subunit of glucosidase II)
- MYH9 (myosin heavy chain 9)
- PHLDB2 (pleckstrin homology like domain family B member 2)
- LIFR (LIF receptor subunit alpha)
- SEMA3C (semaphorin 3C)
- PCBP3 (poly(rC) binding protein 3)
- IL1R1 (interleukin 1 receptor type 1)
- ARHGAP42 (Rho GTPase activating protein 42)
- ZEB2 (zinc finger E-box binding homeobox 2)
- FBXO32 (F-box protein 32)
- ZMIZ1 (zinc finger MIZ-type containing 1)
- RASAL2 (RAS protein activator like 2)
- CAB39 (calcium binding protein 39)
- MKI67 (marker of proliferation Ki-67)
- HS2ST1 (heparan sulfate 2-O-sulfotransferase 1)
- ACTG1 (actin gamma 1)
- ENO2 (enolase 2)
- IGFBP3 (insulin like growth factor binding protein 3)
- LMCD1 (LIM and cysteine rich domains 1)
- HMGB3 (high mobility group box 3)
- SSBP2 (single stranded DNA binding protein 2)
- MMP13 (matrix metallopeptidase 13)
- SOS1 (SOS Ras/Rac guanine nucleotide exchange factor 1)
- FNDC3B (fibronectin type III domain containing 3B)
- EIF2AK2 (eukaryotic translation initiation factor 2 alpha kinase 2)
- SLC22A23 (solute carrier family 22 member 23)
- HEG1 (heart development protein with EGF like domains 1)
- ZNF608 (zinc finger protein 608)
- SCD (stearoyl-CoA desaturase)
- KLHL5 (kelch like family member 5)
- SERPINE2 (serpin family E member 2)
- MTUS1 (microtubule associated scaffold protein 1)
- IFI6 (interferon alpha inducible protein 6)
- SPIDR (scaffold protein involved in DNA repair)
- CP (ceruloplasmin)
- MX2 (MX dynamin like GTPase 2)
- ZNRF1 (zinc and ring finger 1)
- SIRT1 (sirtuin 1)
- HLA-A (major histocompatibility complex, class I, A)
- P4HA1 (prolyl 4-hydroxylase subunit alpha 1)
- GBP2 (guanylate binding protein 2)
- DUSP16 (dual specificity phosphatase 16)
- ZFHX3 (zinc finger homeobox 3)
- LURAP1L (leucine rich adaptor protein 1 like)
- STON2 (stonin 2)
- PARP14 (poly(ADP-ribose) polymerase family member 14)
- RBM47 (RNA binding motif protein 47)
- ETS1 (ETS proto-oncogene 1, transcription factor)
- DLG1 (discs large MAGUK scaffold protein 1)
- UGCG (UDP-glucose ceramide glucosyltransferase)
- CADM1 (cell adhesion molecule 1)
- MAF (MAF bZIP transcription factor)
- GADD45A (growth arrest and DNA damage inducible alpha)
- C1R (complement C1r)

Decreased expression (100):
- PTGS2 (prostaglandin-endoperoxide synthase 2)
- HMGA2 (high mobility group AT-hook 2)
- GAPDH (glyceraldehyde-3-phosphate dehydrogenase)
- CXCL8 (C-X-C motif chemokine ligand 8)
- HSPA5 (heat shock protein family A (Hsp70) member 5)
- NRG1 (neuregulin 1)
- ITGA1 (integrin subunit alpha 1)
- ITGA2 (integrin subunit alpha 2)
- NAMPT (nicotinamide phosphoribosyltransferase)
- HSP90B1 (heat shock protein 90 beta family member 1)
- FN1 (fibronectin 1)
- ASPH (aspartate beta-hydroxylase)
- RBPJ (recombination signal binding protein for immunoglobulin kappa J region)
- CANX (calnexin)
- PHLDA1 (pleckstrin homology like domain family A member 1)
- MAP4K4 (mitogen-activated protein kinase kinase kinase kinase 4)
- DCBLD2 (discoidin, CUB and LCCL domain containing 2)
- MT2A (metallothionein 2A)
- RICTOR (RPTOR independent companion of MTOR complex 2)
- ATP2B1 (ATPase plasma membrane Ca2+ transporting 1)
- GRB10 (growth factor receptor bound protein 10)
- TBC1D8 (TBC1 domain family member 8)
- PTK2 (protein tyrosine kinase 2)
- EFNA5 (ephrin A5)
- EREG (epiregulin)
- APBB2 (amyloid beta precursor protein binding family B member 2)
- NPAS2 (neuronal PAS domain protein 2)
- MCTP2 (multiple C2 and transmembrane domain containing 2)
- SPAG9 (sperm associated antigen 9)
- KCNMA1 (potassium calcium-activated channel subfamily M alpha 1)
- ERRFI1 (ERBB receptor feedback inhibitor 1)
- TOP1 (DNA topoisomerase I)
- CTNNB1 (catenin beta 1)
- P4HB (prolyl 4-hydroxylase subunit beta)
- PELO (pelota mRNA surveillance and ribosome rescue factor)
- OSBPL8 (oxysterol binding protein like 8)
- MKLN1 (muskelin 1)
- TMSB4X (thymosin beta 4 X-linked)
- RERE (arginine-glutamic acid dipeptide repeats)
- SUCO (SUN domain containing ossification factor)
- HPCAL1 (hippocalcin like 1)
- MAP3K5 (mitogen-activated protein kinase kinase kinase 5)
- PLCB1 (phospholipase C beta 1)
- HMGA1 (high mobility group AT-hook 1)
- MCTP1 (multiple C2 and transmembrane domain containing 1)
- NRIP1 (nuclear receptor interacting protein 1)
- KDM5B (lysine demethylase 5B)
- INTS6 (integrator complex subunit 6)
- BHLHE40 (basic helix-loop-helix family member e40)
- DUSP6 (dual specificity phosphatase 6)
- FNBP1 (formin binding protein 1)
- ZSWIM6 (zinc finger SWIM-type containing 6)
- COPA (coat protein complex I subunit alpha)
- AGO2 (argonaute RISC catalytic component 2)
- HELZ (helicase with zinc finger)
- ETV1 (ETS variant transcription factor 1)
- LCORL (ligand dependent nuclear receptor corepressor like)
- BIRC6 (baculoviral IAP repeat containing 6)
- PSMD14 (proteasome 26S subunit, non-ATPase 14)
- COG5 (component of oligomeric golgi complex 5)
- RLF (RLF zinc finger)
- TFPI2 (tissue factor pathway inhibitor 2)
- SPRED2 (sprouty related EVH1 domain containing 2)
- ERO1A (endoplasmic reticulum oxidoreductase 1 alpha)
- HYCC1 (hyccin PI4KA lipid kinase complex subunit 1)
- CSGALNACT2 (chondroitin sulfate N-acetylgalactosaminyltransferase 2)
- SHB (SH2 domain containing adaptor protein B)
- RABGEF1 (RAB guanine nucleotide exchange factor 1)
- EMP1 (epithelial membrane protein 1)
- CD44 (CD44 molecule (IN blood group))
- CALU (calumenin)
- ELL2 (elongation factor for RNA polymerase II 2)
- SMURF2 (SMAD specific E3 ubiquitin protein ligase 2)
- APLP2 (amyloid beta precursor like protein 2)
- WWTR1 (WW domain containing transcription regulator 1)
- RPS27A (ribosomal protein S27a)
- CNOT2 (CCR4-NOT transcription complex subunit 2)
- FBXW11 (F-box and WD repeat domain containing 11)
- CNIH3 (cornichon family AMPA receptor auxiliary protein 3)
- HNRNPA2B1 (heterogeneous nuclear ribonucleoprotein A2/B1)
- MYO10 (myosin X)
- SYT1 (synaptotagmin 1)
- CDCP1 (CUB domain containing protein 1)
- RASSF8 (Ras association domain family member 8)
- SLC2A3 (solute carrier family 2 member 3)
- FAM3C (FAM3 metabolism regulating signaling molecule C)
- FNDC3A (fibronectin type III domain containing 3A)
- POLR2A (RNA polymerase II subunit A)
- MACF1 (microtubule actin crosslinking factor 1)
- RAB1A (RAB1A, member RAS oncogene family)
- ITGA3 (integrin subunit alpha 3)
- TNFRSF10B (TNF receptor superfamily member 10b)
- BICD1 (BICD cargo adaptor 1)
- IER3 (immediate early response 3)
- DNAJC3 (DnaJ heat shock protein family (Hsp40) member C3)
- PKM (pyruvate kinase M1/2)
- TGFA (transforming growth factor alpha)
- TRA2A (transformer 2 alpha homolog)
- USP3 (ubiquitin specific peptidase 3)
- SPDYA (speedy/RINGO cell cycle regulator family member A)
